clotrimazole-5726
Homo sapiens, Harmonizome dataset CMAP Signatures of Differentially Expressed Genes for Small Molecules

Set type: small molecule perturbation
Association: gene-small molecule associations by differential expression of gene following small molecule perturbation
Measurement: gene expression by microarray

Increased expression (98):
- ABCG1 (ATP binding cassette subfamily G member 1)
- AFF4 (ALF transcription elongation factor 4)
- AK5 (adenylate kinase 5)
- AKR1C2 (aldo-keto reductase family 1 member C2)
- AMIGO2 (adhesion molecule with Ig like domain 2)
- AP5Z1 (adaptor related protein complex 5 subunit zeta 1)
- APOE (apolipoprotein E)
- ARC (activity regulated cytoskeleton associated protein)
- ARTN (artemin)
- ATF3 (activating transcription factor 3)
- BMP2 (bone morphogenetic protein 2)
- CA5B (carbonic anhydrase 5B)
- CACNA1I (calcium voltage-gated channel subunit alpha1 I)
- CACNG4 (calcium voltage-gated channel auxiliary subunit gamma 4)
- CCDC170 (coiled-coil domain containing 170)
- CCPG1 (cell cycle progression 1)
- CDK13 (cyclin dependent kinase 13)
- CHAC1 (ChaC glutathione specific gamma-glutamylcyclotransferase 1)
- CLDN1 (claudin 1)
- COMMD4 (COMM domain containing 4)
- COPS8 (COP9 signalosome subunit 8)
- CRYAB (crystallin alpha B)
- CXCL2 (C-X-C motif chemokine ligand 2)
- CXCL3 (C-X-C motif chemokine ligand 3)
- CXCL8 (C-X-C motif chemokine ligand 8)
- CYP2A6 (cytochrome P450 family 2 subfamily A member 6)
- DDIT3 (DNA damage inducible transcript 3)
- DDIT4 (DNA damage inducible transcript 4)
- DNAJB1 (DnaJ heat shock protein family (Hsp40) member B1)
- DNAJB9 (DnaJ heat shock protein family (Hsp40) member B9)
- DNAJC3 (DnaJ heat shock protein family (Hsp40) member C3)
- DOCK9 (dedicator of cytokinesis 9)
- DUSP1 (dual specificity phosphatase 1)
- EDN1 (endothelin 1)
- EGFR (epidermal growth factor receptor)
- EGR1 (early growth response 1)
- ERO1B (endoplasmic reticulum oxidoreductase 1 beta)
- FGF2 (fibroblast growth factor 2)
- FRMD1 (FERM domain containing 1)
- GABRQ (gamma-aminobutyric acid type A receptor subunit theta)
- GADD45A (growth arrest and DNA damage inducible alpha)
- GK (glycerol kinase)
- GK3 (glycerol kinase 3)
- H4C8 (H4 clustered histone 8)
- HERPUD1 (homocysteine inducible ER protein with ubiquitin like domain 1)
- HOMER3 (homer scaffold protein 3)
- HSPA5 (heat shock protein family A (Hsp70) member 5)
- HSPA6 (heat shock protein family A (Hsp70) member 6)
- HUS1 (HUS1 checkpoint clamp component)
- HYAL1 (hyaluronidase 1)
- IL33R (interleukin 33 receptor)
- ING1 (inhibitor of growth family member 1)
- JUN (Jun proto-oncogene, AP-1 transcription factor subunit)
- KLF13 (KLF transcription factor 13)
- KLF4 (KLF transcription factor 4)
- KLF6 (KLF transcription factor 6)
- KRT34 (keratin 34)
- MCOLN3 (mucolipin TRP cation channel 3)
- MTAP (methylthioadenosine phosphorylase)
- OR2F1 (olfactory receptor family 2 subfamily F member 1)
- PACS1 (phosphofurin acidic cluster sorting protein 1)
- PARP11 (poly(ADP-ribose) polymerase family member 11)
- PCDHGA10 (protocadherin gamma subfamily A, 10)
- PMFBP1 (polyamine modulated factor 1 binding protein 1)
- POU5F1B (POU class 5 homeobox 1B)
- PPP1R15A (protein phosphatase 1 regulatory subunit 15A)
- PRDM1 (PR/SET domain 1)
- PRKAR2B (protein kinase cAMP-dependent type II regulatory subunit beta)
- PTGS2 (prostaglandin-endoperoxide synthase 2)
- PTPRH (protein tyrosine phosphatase receptor type H)
- PTX3 (pentraxin 3)
- RABEP1 (rabaptin, RAB GTPase binding effector protein 1)
- RAD51 (RAD51 recombinase)
- RASAL2 (RAS protein activator like 2)
- RGS4 (regulator of G protein signaling 4)
- RNMT (RNA guanine-7 methyltransferase)
- SAMD4A (sterile alpha motif domain containing 4A)
- SERPINB8 (serpin family B member 8)
- SH3BP2 (SH3 domain binding protein 2)
- SLC11A1 (solute carrier family 11 member 1)
- SLC30A1 (solute carrier family 30 member 1)
- SLC7A11 (solute carrier family 7 member 11)
- SMAD7 (SMAD family member 7)
- SMO (smoothened, frizzled class receptor)
- SQSTM1 (sequestosome 1)
- ST3GAL5 (ST3 beta-galactoside alpha-2,3-sialyltransferase 5)
- STC2 (stanniocalcin 2)
- STK17B (serine/threonine kinase 17b)
- TFCP2L1 (transcription factor CP2 like 1)
- THBD (thrombomodulin)
- THRB (thyroid hormone receptor beta)
- TM4SF4 (transmembrane 4 L six family member 4)
- TNFAIP3 (TNF alpha induced protein 3)
- TRIB3 (tribbles pseudokinase 3)
- TSKS (testis specific serine kinase substrate)
- XDH (xanthine dehydrogenase)
- ZMIZ2 (zinc finger MIZ-type containing 2)
- ZNF639 (zinc finger protein 639)

Decreased expression (97):
SULT4A1, RAB3A, UGT8, MYLIP, SDC3, MXD3, KCNS3, SLC46A3, ERAP2, GNA14, DOK5, MCTP2, VWA1, GSTCD, ITGA10, GABRB2, H2BC14, HSD17B2, CDK3, ABCA7, GPRASP3, MMP9, NSD1, NFKBIL1, MUC3A,
CDH7, PLAAT4, PIGZ, RNF122, BAHCC1, NPFFR1, ABCB8, KCNN4, SLC12A8, NLK, DNAL4, IL17RB, PITPNM1, ASIC3, GAL3ST4, KYAT1, RHOBTB2, FHOD1, CA8, PLEKHO2, NDE1, ALS2CL, FAM184A, CHST8, BBS7,
RECQL4, MVP, GDPD3, PAIP2B, PLCB3, GRB7, GTF2A1, KLF3, CNGB3, ZNF358, NOL12, DNAI4, NUP62CL, C1RL, LRRC61, H1-3, ZNF747, ZNF204P, URM1, STEAP4, B3GALT4, CCDC25, FBXO2, TRAPPC11, HIP1,
PLCG2, AMPD2, ZNF862, ME3, LOC729164, USP19, CORT, BNC2, WFDC2, C1orf105, EGFL7, MVD, KLHL3, SEC61A2, PRAMEF11, BAHD1, THOP1, SREBF1, MRM1, SYMPK, SIX1, MGC12488
